Organism: Homo sapiens
Source: Enrichr library LINCS L1000 Chem Pert
Set type: genes differentially expressed after treatment with a drug or compound
Resource: https://clue.io/

Up-regulated or higher (120):
MEAK7, MAP3K4, CDKN2A, CHRNA2, ERBB3, ELP4, CREG1, GK, INKA2, FAM174C, TCF20, KLHL20, IFI44L, XK, C1orf116, COL4A3, RELB, CAMK2B, FRS2, CDO1, BHMT2, BEST2, WASHC3, ARSD, BRD3OS,
FBXO24, TCP10L3, NPTN, IDUA, NOTCH1, DNAJC15, CPNE3, CRH, DST, DYRK2, CCKBR, ANGEL2, GOLGA1, LAP3, ANP32A, F7, APOE, JAG2, ARL4C, HSPA4, DAG1, CALCB, GSC2, ASS1, MINDY1,
CD7, TAF4, BCL6, KCNF1, C1QB, CNOT3, CCNA1, CD164, RMC1, ABCB6, COL18A1, ALAD, BCL7C, CRISP1, VCAM1, ITGB5, CEP72, CA5BP1, CACNA1D, RAD50, PNP, TAOK2, EDNRA, EI24, CDK1,
CACNA1F, NSG2, TADA3, KCNK10, CMPK1, PAGR1, H2BC4, DR1, COL1A1, GHR, DLGAP2, MTMR1, C11orf71, CNOT8, MARS1, PPP1R3D, BAP1, EDAR, TAF7L, PTPRF, CEP104, RAB3GAP2, CCND2, HMOX2, CCT6A,
CCNA2, THRA, LSM14A, WIPI1, C1QA, TAF1A, ATXN2L, B9D2, P4HA2, PTBP2, IL17RC, APBB2, FOSL2, CARD8, HNRNPL, ADARB1, BNIP3, SZRD1, FLII, ODR4

Down-regulated or lower (153):
AARSD1, AASDHPPT, AASS, ABCC6, ACVR1, ADAM11, ADAM5, ADM, AGER, AIMP2, AK2, AKR1C1, ALX3, AMD1, ANK2, ANKRD12, AP2S1, APBB2, APEH, APEX1, APOB, ARF1, ARHGAP25, ARHGAP33, ARHGEF17,
ARHGEF7, ASCL1, ATP2B3, ATP5PD, ATP6V1D, AURKA, B3GALT1, B3GNT3, BAHCC1, BBIP1, BCL2L10, BCR, BHLHE40, BLCAP, BLK, BMP6, BNC2, CACNA1I, CALCA, CAND2, CASKIN2, CASP10, CCDC106, CCL5, CD47,
CD81, CDC14B, CDHR1, CENPM, CES3, CGGBP1, CHD3, CHN2, CHRNA4, CLCA1, CLDN7, CLN3, CLN5, COA1, COL10A1, CRB1, CREB1, CROCCP3, CRYZ, CSF2RA, CTRL, CTSB, CTSE, CUL4B, CYLD,
CYP1A1, DDX43, DEGS1, DENR, DLEC1, DMC1, DNAJC4, DSCC1, DSP, DUSP3, EHD1, EHMT1, EIF1AX, EIF4G1, ELK4, EMX1, ENPP1, EP300, EPM2A, ERAP1, ERGIC3, ERLIN1, ESR1, EVX1, FAIM,
FBXO11, FDFT1, FERMT2, FKBP4, FMO2, FPGT, FUBP1, GABRR2, GAPDH, GCAT, GHITM, GNG5, GPRASP3, HAX1, HBB, HEG1, HLA-DMA, ICA1, IFNGR1, KCND3, KCNQ3, LINC01565, METTL4, MISP, MTCL1,
MVB12B, MYL9, NMT1, NOC2L, NOP56, NOSIP, PIGB, POLD4, POP4, PPARG, PRR15L, PUF60, RFX5, RPAP1, SFN, SGF29, SH3BP5, SHB, SMNDC1, STAT5B, TBC1D1, TSKU, TSPAN3, UBE2L6, USP14,
VPS72, XBP1, ZDHHC6

Gene set: CPC017 A549 24H-vorinostat-10.0
